# Furosemide_NCI-H1573

Organism: Homo sapiens
Source: Harmonizome dataset Tahoe Therapeutics Tahoe 100M Perturbation Atlas
Set type: drug perturbation
Association: gene-drug perturbation associations by differential expression of gene following drug perturbation
Measurement: gene expression by RNA-seq

Furosemide perturbation in NCI-H1573 cell line (Tahoe Therapeutics)

Increased expression (100):
- ERO1A (endoplasmic reticulum oxidoreductase 1 alpha)
- FAM13A (family with sequence similarity 13 member A)
- GAPDH (glyceraldehyde-3-phosphate dehydrogenase)
- GPRC5A (G protein-coupled receptor class C group 5 member A)
- NDRG1 (N-myc downstream regulated 1)
- FTH1 (ferritin heavy chain 1)
- P4HA1 (prolyl 4-hydroxylase subunit alpha 1)
- NAMPT (nicotinamide phosphoribosyltransferase)
- SMAD3 (SMAD family member 3)
- CYP24A1 (cytochrome P450 family 24 subfamily A member 1)
- MT2A (metallothionein 2A)
- ARRDC3 (arrestin domain containing 3)
- STC1 (stanniocalcin 1)
- ENO1 (enolase 1)
- CXCL8 (C-X-C motif chemokine ligand 8)
- NFKBIA (NFKB inhibitor alpha)
- ANKRD12 (ankyrin repeat domain 12)
- PABPC1 (poly(A) binding protein cytoplasmic 1)
- ZMYND8 (zinc finger MYND-type containing 8)
- ZNF292 (zinc finger protein 292)
- TMEM45B (transmembrane protein 45B)
- SEMA4B (semaphorin 4B)
- LAMB3 (laminin subunit beta 3)
- CEMIP (cell migration inducing hyaluronidase 1)
- SLTM (SAFB like transcription modulator)
- GCLC (glutamate-cysteine ligase catalytic subunit)
- TPD52 (tumor protein D52)
- HSP90B1 (heat shock protein 90 beta family member 1)
- RBPJ (recombination signal binding protein for immunoglobulin kappa J region)
- B2M (beta-2-microglobulin)
- ELF3 (E74 like ETS transcription factor 3)
- SON (SON DNA and RNA binding protein)
- SRRM2 (serine/arginine repetitive matrix 2)
- PHLDA1 (pleckstrin homology like domain family A member 1)
- GBE1 (1,4-alpha-glucan branching enzyme 1)
- TANC2 (tetratricopeptide repeat, ankyrin repeat and coiled-coil containing 2)
- PITPNC1 (phosphatidylinositol transfer protein cytoplasmic 1)
- GRB10 (growth factor receptor bound protein 10)
- EFNA5 (ephrin A5)
- IGFBP3 (insulin like growth factor binding protein 3)
- NGLY1 (N-glycanase 1)
- PTPN12 (protein tyrosine phosphatase non-receptor type 12)
- ELL2 (elongation factor for RNA polymerase II 2)
- ITGA2 (integrin subunit alpha 2)
- PDE8A (phosphodiesterase 8A)
- SAMD4A (sterile alpha motif domain containing 4A)
- EIF4G2 (eukaryotic translation initiation factor 4 gamma 2)
- RPS3 (ribosomal protein S3)
- AHNAK (AHNAK nucleoprotein)
- LANCL2 (LanC like glutathione S-transferase 2)
- EMP1 (epithelial membrane protein 1)
- KMT2E (lysine methyltransferase 2E (inactive))
- NAP1L1 (nucleosome assembly protein 1 like 1)
- FHIP1A (FHF complex subunit HOOK interacting protein 1A)
- UBA6 (ubiquitin like modifier activating enzyme 6)
- FNDC3B (fibronectin type III domain containing 3B)
- AFF1 (ALF transcription elongation factor 1)
- EYA2 (EYA transcriptional coactivator and phosphatase 2)
- BRWD3 (bromodomain and WD repeat domain containing 3)
- TBC1D22A (TBC1 domain family member 22A)
- LRBA (LPS responsive beige-like anchor protein)
- RNF213 (ring finger protein 213)
- YTHDC1 (YTH N6-methyladenosine RNA binding protein C1)
- CEACAM5 (CEA cell adhesion molecule 5)
- ANO6 (anoctamin 6)
- CES1 (carboxylesterase 1)
- SLMAP (sarcolemma associated protein)
- ARHGEF12 (Rho guanine nucleotide exchange factor 12)
- KDM2A (lysine demethylase 2A)
- ATP11A (ATPase phospholipid transporting 11A)
- IGF2BP2 (insulin like growth factor 2 mRNA binding protein 2)
- NIPBL (NIPBL cohesin loading factor)
- ZNF638 (zinc finger protein 638)
- NR3C1 (nuclear receptor subfamily 3 group C member 1)
- DDIT4 (DNA damage inducible transcript 4)
- FNBP1L (formin binding protein 1 like)
- ITSN2 (intersectin 2)
- SLC5A3 (solute carrier family 5 member 3)
- CUL4A (cullin 4A)
- TMEM87A (transmembrane protein 87A)
- PRRC2C (proline rich coiled-coil 2C)
- RAD51B (RAD51 paralog B)
- EGLN3 (egl-9 family hypoxia inducible factor 3)
- NFKB1 (nuclear factor kappa B subunit 1)
- OGA (O-GlcNAcase)
- BDP1 (BDP1 general transcription factor IIIB subunit)
- STAT1 (signal transducer and activator of transcription 1)
- ESYT2 (extended synaptotagmin 2)
- IFI6 (interferon alpha inducible protein 6)
- DHX32 (DEAH-box helicase 32 (putative))
- HOOK2 (hook microtubule tethering protein 2)
- RPS12 (ribosomal protein S12)
- RUNX1 (RUNX family transcription factor 1)
- VEGFA (vascular endothelial growth factor A)
- IRS2 (insulin receptor substrate 2)
- NDUFV2 (NADH:ubiquinone oxidoreductase core subunit V2)
- RAB1A (RAB1A, member RAS oncogene family)
- RNMT (RNA guanine-7 methyltransferase)
- MLF1 (myeloid leukemia factor 1)
- ARID4B (AT-rich interaction domain 4B)

Decreased expression (100):
- TMSB10 (thymosin beta 10)
- INTS6 (integrator complex subunit 6)
- PDLIM5 (PDZ and LIM domain 5)
- VCL (vinculin)
- FTL (ferritin light chain)
- PHLDB2 (pleckstrin homology like domain family B member 2)
- PTMA (prothymosin alpha)
- ZSWIM6 (zinc finger SWIM-type containing 6)
- HOMER1 (homer scaffold protein 1)
- ASPH (aspartate beta-hydroxylase)
- RPLP1 (ribosomal protein lateral stalk subunit P1)
- NABP1 (nucleic acid binding protein 1)
- NSUN6 (NOP2/Sun RNA methyltransferase 6)
- LAMC2 (laminin subunit gamma 2)
- RPL31 (ribosomal protein L31)
- SCD (stearoyl-CoA desaturase)
- OSMR (oncostatin M receptor)
- LMO7 (LIM domain 7)
- CAPZA2 (capping actin protein of muscle Z-line subunit alpha 2)
- PKM (pyruvate kinase M1/2)
- CATSPERB (catsper channel auxiliary subunit beta)
- CST3 (cystatin C)
- RPS24 (ribosomal protein S24)
- RPS25 (ribosomal protein S25)
- PTPRM (protein tyrosine phosphatase receptor type M)
- NFE2L2 (NFE2 like bZIP transcription factor 2)
- EGFR (epidermal growth factor receptor)
- TUFT1 (tuftelin 1)
- GM2A (ganglioside GM2 activator)
- SRGAP1 (SLIT-ROBO Rho GTPase activating protein 1)
- ADAM32 (ADAM metallopeptidase domain 32)
- AGAP1 (ArfGAP with GTPase domain, ankyrin repeat and PH domain 1)
- RPS23 (ribosomal protein S23)
- VMP1 (vacuole membrane protein 1)
- MCU (mitochondrial calcium uniporter)
- RPL4 (ribosomal protein L4)
- CD55 (CD55 molecule (Cromer blood group))
- ABLIM1 (actin binding LIM protein 1)
- ARIH1 (ariadne RBR E3 ubiquitin protein ligase 1)
- BRIP1 (BRCA1 interacting DNA helicase 1)
- SHANK2 (SH3 and multiple ankyrin repeat domains 2)
- TNS3 (tensin 3)
- ACTG1 (actin gamma 1)
- AKR1C1 (aldo-keto reductase family 1 member C1)
- FBXO11 (F-box protein 11)
- PATJ (PATJ crumbs cell polarity complex component)
- PIK3R3 (phosphoinositide-3-kinase regulatory subunit 3)
- GNB1 (G protein subunit beta 1)
- HSPA5 (heat shock protein family A (Hsp70) member 5)
- MAP3K13 (mitogen-activated protein kinase kinase kinase 13)
- GSK3B (glycogen synthase kinase 3 beta)
- ERI2 (ERI1 exoribonuclease family member 2)
- OXSR1 (oxidative stress responsive kinase 1)
- RCOR1 (REST corepressor 1)
- AEBP2 (AE binding protein 2)
- LDHA (lactate dehydrogenase A)
- KDM3B (lysine demethylase 3B)
- CCND1 (cyclin D1)
- UBAP1 (ubiquitin associated protein 1)
- TMEM184B (transmembrane protein 184B)
- VDAC1 (voltage dependent anion channel 1)
- WASF2 (WASP family member 2)
- HNRNPH1 (heterogeneous nuclear ribonucleoprotein H1)
- SLC20A2 (solute carrier family 20 member 2)
- MTHFD2L (methylenetetrahydrofolate dehydrogenase (NADP+ dependent) 2 like)
- KRT86 (keratin 86)
- NR4A1 (nuclear receptor subfamily 4 group A member 1)
- MAML3 (mastermind like transcriptional coactivator 3)
- SETX (senataxin)
- RIMS2 (regulating synaptic membrane exocytosis 2)
- EEF1D (eukaryotic translation elongation factor 1 delta)
- ST14 (ST14 transmembrane serine protease matriptase)
- COPB2 (coat protein complex I subunit beta 2)
- RAB10 (RAB10, member RAS oncogene family)
- MRPS35 (mitochondrial ribosomal protein S35)
- TPM4 (tropomyosin 4)
- WDR1 (WD repeat domain 1)
- CYSTM1 (cysteine rich transmembrane module containing 1)
- SCEL (sciellin)
- SRPRA (SRP receptor subunit alpha)
- ERN1 (endoplasmic reticulum to nucleus signaling 1)
- WNT2B (Wnt family member 2B)
- SEMA3C (semaphorin 3C)
- RPS6 (ribosomal protein S6)
- FUS (FUS DNA/RNA binding protein)
- MOSMO (modulator of smoothened)
- SMOC1 (SPARC related modular calcium binding 1)
- AGO3 (argonaute RISC catalytic component 3)
- RPL34 (ribosomal protein L34)
- TPT1 (tumor protein, translationally-controlled 1)
- PCF11 (PCF11 cleavage and polyadenylation factor subunit)
- S100A10 (S100 calcium binding protein A10)
- CUX1 (cut like homeobox 1)
- CALM1 (calmodulin 1)
- RAB3IP (RAB3A interacting protein)
- FRMD4B (FERM domain containing 4B)
- RPS29 (ribosomal protein S29)
- ZKSCAN1 (zinc finger with KRAB and SCAN domains 1)
- TRAF3 (TNF receptor associated factor 3)
- SMIM14 (small integral membrane protein 14)
